# COA7

Organism: Homo sapiens
Source: CM4AI KOLF21J CRISPRi Gene Perturbation Atlas, Harmonizome

Up-regulated genes (258):
ABTB2, ADAD2, ADAM29, ADIPOQ, ADRB2, ALB, ALG10B, ALPG, AMIGO3, ANKRD22, AQP6, ARHGAP20, ARMH2, ARRB1, ASB10, ASB9, ATP6V1B1, B4GALNT2, BCAR1, BEST3, BSX, C10orf53, C1QTNF8, C2CD4B, C6orf89,
CAMSAP2, CARD9, CCNY, CD163, CDH19, CDH2, CFAP91, CFAP97D2, CHAT, CHMP2A, CLDN14, CLEC10A, COBL, COX8C, CPO, CSH1, CXCL2, CYC1, CYLC1, DBH, DDHD1, DDN, DES, DIPK1C, DLK2,
DMP1, DNAJB13, DNTT, DRD5, DZANK1, ECM1, EEPD1, EFCAB12, EGFLAM, EME1, ENTREP1, ENTREP3, EPDR1, ESYT2, FAM149A, FAM161A, FAM177B, FAM50A, FBXO40, FGFBP2, FNDC1, FPR2, FRMD7, FRY, FXYD3,
GAS2L2, GC, GJA5, GOLGA6C, GPR139, GPR150, GPR21, GPX1, GREP1, GTSF1, H1-3, H2BW2, HBA2, HFM1, HK1, HMGA1, HPGDS, HTD2, HTR3C, ICE1, IL23R, IL36G, INSRR, INSYN1, IVNS1ABP,
JAML, KCNA1, KIAA2012, KRTAP4-9, KRTAP5-7, LACTB, LAMB1, LAPTM5, LARGE1, LBX2, LCN12, LCN15, LIG3, LRIG2, LRRC24, LRRC8D, LSMEM2, LYSET, MAB21L3, MACROD2, MAGIX, MAP3K19, MAP3K7CL, MEOX1, MEX3A,
MID2, MOAP1, MR1, MS4A10, MS4A12, MS4A5, MT1A, MYOM3, NANOS3, NCCRP1, NCOA3, NDUFV3, NEUROD1, NKAP, NKX6-1, NOP2, NPRL3, NPY2R, NRL, NTRK1, NTRK2, NXF2B, OLAH, OOSP1, OR51A7,
OR52A5, OR6C4, P2RY6, PAX8, PCDHAC1, PCDHB8, PCLO, PDE6C, PELP1, PGAP1, PKP4, PLGLB2, PLGRKT, PLSCR5, PMP2, PON1, POTEI, PPBP, PPY, PRG4, PRH2, PRR33, PRSS37, PSG9, PTTG1IP2,
PTTG2, PXDC1, QTRT1, RABGGTA, RASAL3, RGCC, RHOD, RHOT1, ROPN1, RPA1, RPS2, RPS28, RTL4, S100B, SANBR, SARDH, SCRT1, SELPLG, SEPTIN12, SERPINB9, SIGLEC5, SIM2, SLC14A1, SLC17A6, SLC22A10,
SLC34A1, SLC45A2, SLC6A12, SLC6A7, SMCO3, SMIM32, SNED1, SOST, SPACA3, SPATA31A6, SPDYE8, SPEM1, SPMIP10, STC1, STEAP1B, SULT2B1, SYCP2, TAAR9, TACR2, TAF10, TAS2R41, TBC1D20, TDO2, TEX36, THBD,
THPO, TLR8, TMEM132D, TMEM52B, TMIGD1, TMPRSS12, TMX1, TPD52, TPH1, TPPP3, TRDN, TRERF1, TRPM8, TSPAN32, TTC16, TTC9, UBOX5, UGP2, UMODL1, UPF3A, UROD, UST, UTS2B, VAV2, VMO1,
WDR64, WDR74, WFDC1, WNT16, WNT7B, YJEFN3, ZMAT1, ZNF430
